CPC014 SKB 24H-BRD-K64857848-10.0
Homo sapiens, Enrichr library LINCS L1000 Chem Pert

Set type: genes differentially expressed after treatment with a drug or compound
Resource: https://clue.io/

Up-regulated or higher (72):
ABCA6 ACAT2 AHCYL2 AKAP13 ARHGAP6 ARID4B ATP5PF ATXN7L1 BBS7 BEST2 CAPNS1 CAPRIN2 CCND2 CCT6A CD164 CD58 CDK13 CENPN CEP104 CHIC2 CLINT1 CREBBP CYB5B DEFB1 DLK2
DPF2 DRAM1 DYRK2 DYSF EIF4ENIF1 ELF5 FSHB GCAT GRIN1 GRN GTF2E2 HESX1 HNRNPL HSPA13 HSPH1 IFNA2 IGHM IMPG1 INF2 INHBA INO80B ITGA4 KCNK1 KPNA6 LDLR
MBNL1 MELK NOTCH1 NR0B1 OSBPL7 PIK3R3 PLA2G2E PNP PRY PSMG1 PTK2B PTPRF RAD50 RASGRP2 SKP1 ST3GAL5 TAF1A TJP1 TMEM97 UFM1 VAMP2 ZNF586

Down-regulated or lower (48):
ACSF2, AK2, AKT1, ALDH9A1, ALDOA, AMHR2, AP3D1, ASIC2, ATOX1, ATP2B3, BCKDK, BEX4, BHLHE40, BRF2, CCL19, CDC14A, CDH6, CDKN2D, CFLAR, CHRNG, CLEC1B, CLEC7A, CLN5, CRYZ, CXXC1,
DHRS2, EBP, EIF3M, FKBP1A, GFPT1, HHLA1, HLA-DMA, IKBKB, KYAT3, LILRB2, NAV2, NPHS1, NPHS2, NR2E3, NRIP1, PLEKHH3, PLK1, PLSCR2, POP4, PVALB, PVR, SHB, TESK1
